Organism: Homo sapiens
Source: Enrichr library LINCS L1000 Chem Pert
Set type: genes differentially expressed after treatment with a drug or compound
Resource: https://clue.io/

Up-regulated or higher (16):
- ADH5 (alcohol dehydrogenase 5 (class III), chi polypeptide)
- AGL (amylo-alpha-1,6-glucosidase and 4-alpha-glucanotransferase)
- ARHGEF6 (Rac/Cdc42 guanine nucleotide exchange factor 6)
- AURKA (aurora kinase A)
- C2CD5 (C2 calcium dependent domain containing 5)
- CACNA1H (calcium voltage-gated channel subunit alpha1 H)
- CDK13 (cyclin dependent kinase 13)
- CEP76 (centrosomal protein 76)
- DUT (deoxyuridine triphosphatase)
- EPHA3 (EPH receptor A3)
- FBXO11 (F-box protein 11)
- FMO2 (flavin containing dimethylaniline monoxygenase 2)
- HS3ST3A1 (heparan sulfate-glucosamine 3-sulfotransferase 3A1)
- KANSL2 (KAT8 regulatory NSL complex subunit 2)
- PSMA7 (proteasome 20S subunit alpha 7)
- SHB (SH2 domain containing adaptor protein B)

Down-regulated or lower (12):
- AMDHD2 (amidohydrolase domain containing 2)
- BTD (biotinidase)
- CACNG4 (calcium voltage-gated channel auxiliary subunit gamma 4)
- CD22 (CD22 molecule)
- CHRNA4 (cholinergic receptor nicotinic alpha 4 subunit)
- CILP (cartilage intermediate layer protein)
- IRF5 (interferon regulatory factor 5)
- LPGAT1 (lysophosphatidylglycerol acyltransferase 1)
- POP4 (POP4 ribonuclease P/MRP subunit)
- PTPN1 (protein tyrosine phosphatase non-receptor type 1)
- YRDC (yrdC N6-threonylcarbamoyltransferase domain containing)
- ZMIZ1 (zinc finger MIZ-type containing 1)

Gene list: CPC006 A375 6H-valdecoxib-177.6
